Screen: Regulators of translocation-associated quality control (TAQC) in HEK293T
Species: Homo sapiens
Database: BioGRID ORCS
Description: Authors screened for genes whose KO results in a significant enrichment in HEK cells expressing high levels of ERGFP_K20, a reported for ribosome stalling|KO of the hit genes results in reduced TAQC and a buildup of   ERGFP_K20
Cells: HEK293T (Embryonic Kidney Cell Line)
Setup: Timecourse, 11 Days
Phenotype: protein/peptide accumulation
Library: GECKO v2 (CRISPRn, knockout, Cas9)
Format: Pool, phenotype screen
Genes scored: 234
Analysis: MaGeCK
Study: Wang L (2023), PMID 36848233

Hits (234):
CRCP, NELFB, SART3, POLR3H, CDK5RAP3, SEC61B, GEMIN5, GCN1, EIF5AL1, NEMF, EIF6, CMTR1, NELFCD, RAD9A, DDX60, TAF8, TXNL4A, SYMPK, KLHL22, NELFA, RPLP0, TRIM25, NMT1, FAM50A, SUDS3,
ASF1B, PCDHA2, TRAPPC8, HSF1, GAPDH, LTN1, AARS1, DHX8, DACT3, DHX15, UBA5, REV3L, ARMC7, UFM1, PKIG, U2AF1, POFUT2, MYLK3, MAP7D2, SNRNP27, NRF1, LSM7, ATP6AP1, SNRPD3, RABGGTA,
C6orf132, DTD1, TRIM4, PRPF4, H3C15, DDRGK1, KRT10, BSPRY, NMNAT2, SAA2, PRPF3, CCDC85B, SLC35D3, MAP3K11, THEM6, SAXO4, DEFB133, VENTX, KDM2A, ZNG1A, NAA38, PIGY, SEC62, SLC35E3, TAS2R43,
TCF25, H4C14, WFDC9, HLCS, BMP6, SAYSD1, UPF1, F12, ZNF574, WSB2, POLR3C, FOXO4, IFNA5, DHX38, ZNF496, GTF3C1, CYLC2, ERICH6B, RAB34, KRTAP19-7, C2orf68, FAM25A, SPATA31F1, CPAP, EME1,
HMG20B, CNNM1, PCLO, POLR3K, SNRPE, ZC2HC1A, HMGN1, GLT8D2, TTC9C, ZCCHC10, DEFB125, LSM12, TAF10, CLSTN1, UBE2B, HYOU1, LAMTOR3, SNRPA, CTF1, GAGE12B, TRDN, L3HYPDH, PSMA7, OCA2, EVPLL,
CENATAC, REXO2, RSPH1, PEX1, TBC1D1, ITLN1, RPL23A, PRMT2, SMC1A, C1S, CDC42BPG, CAMK1, PRRX1, ARSA, TRIM33, ZDHHC11, COL27A1, RAC1, SURF4, OR10C1, DET1, OR5W2, EEF1G, CORO2A, DDX3X,
PGA3, LMO4, MYLK2, F3, ESCO1, CDH3, DNAI2, MEP1B, FUT8, NUMA1, GPRIN3, PLAA, VOPP1, NHSL2, ALPK3, COMMD3, INTS3, EIF5A, HSPA13, DNAJB11, USO1, XAGE1A, BCAP29, ABCA5, TBL2,
RNF138, ZNHIT2, SMIM10L1, POLR3E, EBF2, PRMT5, RPA3, RSL24D1, STRN3, RPL10A, UCP1, IFT88, SPATA31D3, RPL7A, SHOC2, RPA1, TECPR1, RSBN1L, PRKCH, TUT1, TAF2, PBDC1, SMN1, WDR6, TNNI2,
METTL1, IFITM10, ZFP37, UFSP2, TRAPPC1, UFD1, CTSG, RPL15, PDGFC, ZFHX3, GAGE1, UGT2B15, ADM2, RC3H1, FRMD6, CNTROB, ACO2, NME8, COLEC10, UGT1A1, RPS25, NOTCH2NLA, USP17L11, TNFSF4, SSH3,
SIRT4, UBE4B, UFC1, INO80C, GNRHR, KLK11, JPH4, SRR, NPAS1
